Set: GCLC
Species: Homo sapiens
Database: Harmonizome dataset CM4AI KOLF21J CRISPRi Gene Perturbation Atlas
Description: glutamate-cysteine ligase, catalytic subunit. Glutamate-cysteine ligase, also known as gamma-glutamylcysteine synthetase is the first rate-limiting enzyme of glutathione synthesis. The enzyme consists of two subunits, a heavy catalytic subunit and a light regulatory subunit. This locus encodes the catalytic subunit, while the regulatory subunit is derived from a different gene located on chromosome 1p22-p21. Mutations at this locus have been associated with hemolytic anemia due to deficiency of gamma-glutamylcysteine synthetase and susceptibility to myocardial infarction.[provided by RefSeq, Oct 2010] (NCBI Entrez Gene Database, 2729)
Set type: gene perturbation
Association: gene-gene perturbation associations by differential expression of gene A following perturbation of gene B
Measurement: gene expression by RNA-seq

Increased expression (228):
LMNTD1, OR8D4, CNTNAP4, ABCD2, C6orf118, ABCB1, MYOZ1, FETUB, MYOC, DSG3, VSX2, TAS1R1, TTC16, FOXP3, ZNF492, GRIN1, IL27, COL19A1, OPTC, HHEX, MB, UPK1A, SCAF8, NRN1, SIGLEC9,
LRRC14B, ALOX15, FOXL1, CFHR5, CD6, HORMAD1, OR2B6, SOX1, GLUD2, SSTR1, OR2AG1, SPP2, MOGAT2, KCNE1, DNAJB11, TTPA, CX3CR1, C8orf74, SLC37A2, C1orf141, C3orf22, AVPR2, CORT, HBA1, PAX7,
MEF2B, ASB10, C19orf67, ADAD2, AADACL3, ATOH1, FPR1, LASP1NB, YIPF7, GPR33, PNLIPRP1, SPI1, MLN, APOBEC3H, OR9H1, IFIT1B, TMEM275, CABCOCO1, H2BC3, TEKTL1, CIMIP2C, CPNE8-AS1, CTXND1, GREP1, H4C14,
LY6L, STPG3, SMPX, SLC22A8, HAPLN2, CXCL16, MSX2, CATSPER1, SPDYC, NXPE1, PCDHB13, PCDHA2, RPL11, TPTE, SLC9A4, TUBA4B, PRG4, GPR132, ARMC12, FGFBP1, TACR2, CELA2A, ZNF257, ERAS, ITIH2,
MCCD1, CPSF4L, CYSLTR1, HSPA1L, BPIFB1, GOLGA6C, WFDC9, GABRR1, WNT7A, MS4A8, SPATA31E1, CLRN1, AQP7, PDCD1, MAGEB17, CMTM2, OR8H1, PAG1, DYTN, CCL25, NOG, S100A14, PCDH12, KLK12, TEX12,
RBBP8NL, FAIM2, POU4F3, POU4F1, SERPINB3, PCDHAC2, ZPBP, EVI2A, VMO1, MYLK2, CLEC1A, QRFP, SST, FAM135B, KLK5, ERMN, CFH, C8B, RBM28, TSPYL6, VAV1, DLEC1, CACNA2D4, APOL1, HRG,
FAM81B, CELSR3, FCAR, KRTAP5-5, NLRP3, IRX1, CYP4B1, TGM3, CELA3B, MRGPRX3, PATE2, ADGRF5, RNF148, POPDC2, OR13A1, RAB7B, ALOX15B, DSPP, GPR179, NUTM2D, KCNU1, NRGN, NR2F2, DBH, MAPRE3,
POLG, GIP, SPON2, TSC1, MAGED4, OR5A1, NPNT, ROPN1L, MON1B, GPSM1, P2RX1, CCDC142, DNAJA1, AHNAK, HDGF, VGLL4, UBE2T, IFT43, PRR36, NCAPD2, FDX1, PKLR, PCDHGA3, PRPSAP2, ENPP1,
ZNF578, ATP1B3, EEIG1, ARK2N, HCFC2, MMP25, CYCS, TRMT11, PLS1, SPPL2A, RELT, GAS1, LYSMD1, MPG, SCAI, CLCN2, TGIF2, MARCHF2, SOCS7, PRPF6, PTPRR, ADPRHL1, BCLAF3, SMIM10L2B, ZNF90,
ALG1, MSRB1, MAML3

Decreased expression (102):
- EGFL8 (EGF like domain multiple 8)
- ZNF354C (zinc finger protein 354C)
- TIGD6 (tigger transposable element derived 6)
- THSD8 (thrombospondin type 1 domain containing 8)
- SH2D7 (SH2 domain containing 7)
- LYNX1 (Ly6/neurotoxin 1)
- GADL1 (GAD like acidic amino acid decarboxylase 1)
- TDRD1 (tudor domain containing 1)
- GMFG (glia maturation factor gamma)
- MCU (mitochondrial calcium uniporter)
- OC90 (otoconin 90)
- ANKRD45 (ankyrin repeat domain 45)
- LRRC38 (leucine rich repeat containing 38)
- NBPF19 (NBPF member 19)
- FGF20 (fibroblast growth factor 20)
- GCLC (glutamate-cysteine ligase catalytic subunit)
- EPOP (elongin BC and polycomb repressive complex 2 associated protein)
- NIBAN3 (niban apoptosis regulator 3)
- DARS2 (aspartyl-tRNA synthetase 2, mitochondrial)
- MCHR1 (melanin concentrating hormone receptor 1)
- FKBP6 (FKBP prolyl isomerase family member 6 (inactive))
- STX19 (syntaxin 19)
- MYPN (myopalladin)
- ZNF688 (zinc finger protein 688)
- PGLYRP1 (peptidoglycan recognition protein 1)
- IRF8 (interferon regulatory factor 8)
- PCDHB14 (protocadherin beta 14)
- IL12RB1 (interleukin 12 receptor subunit beta 1)
- BCAS1 (brain enriched myelin associated protein 1)
- GCOM1 (GCOM1, MYZAP-POLR2M combined locus)
- EPHA3 (EPH receptor A3)
- SLC52A1 (solute carrier family 52 member 1)
- TPGS2 (tubulin polyglutamylase complex subunit 2)
- RNF128 (ring finger protein 128)
- SHISA4 (shisa family member 4)
- LRRC19 (leucine rich repeat containing 19)
- KCTD19 (potassium channel tetramerization domain containing 19)
- GCNT4 (glucosaminyl (N-acetyl) transferase 4)
- TOR1B (torsin family 1 member B)
- NCK1 (NCK adaptor protein 1)
- TRANK1 (tetratricopeptide repeat and ankyrin repeat containing 1)
- GEMIN6 (gem nuclear organelle associated protein 6)
- NME1 (NME/NM23 nucleoside diphosphate kinase 1)
- SHBG (sex hormone binding globulin)
- TMEM14B (transmembrane protein 14B)
- HCN3 (hyperpolarization activated cyclic nucleotide gated potassium channel 3)
- MICALL2 (MICAL like 2)
- GSG1L (GSG1 like)
- MXD3 (MAX dimerization protein 3)
- GAB1 (GRB2 associated binding protein 1)
- ADM (adrenomedullin)
- STXBP1 (syntaxin binding protein 1)
- DEF8 (differentially expressed in FDCP 8 homolog)
- HEMK2 (HemK methyltransferase 2, ETF1 glutamine and histone H4 lysine)
- NRP1 (neuropilin 1)
- NACA (nascent polypeptide associated complex subunit alpha)
- SPRED3 (sprouty related EVH1 domain containing 3)
- ANAPC4 (anaphase promoting complex subunit 4)
- SMIM11 (small integral membrane protein 11)
- NDEL1 (nudE neurodevelopment protein 1 like 1)
- BPGM (bisphosphoglycerate mutase)
- MAT2A (methionine adenosyltransferase 2A)
- KIAA0319L (KIAA0319 like)
- GULP1 (GULP PTB domain containing engulfment adaptor 1)
- CCT6B (chaperonin containing TCP1 subunit 6B)
- COL24A1 (collagen type XXIV alpha 1 chain)
- SERP1 (stress associated endoplasmic reticulum protein 1)
- OTUD4 (OTU deubiquitinase 4)
- TNRC6B (trinucleotide repeat containing adaptor 6B)
- MON1A (MON1 vesicular trafficking associated A)
- NOX3 (NADPH oxidase 3)
- SLC22A2 (solute carrier family 22 member 2)
- ASPG (asparaginase)
- TMED5 (transmembrane p24 trafficking protein 5)
- NEK4 (NIMA related kinase 4)
- RRP9 (ribosomal RNA processing 9, U3 small nucleolar RNA binding protein)
- MYEF2 (myelin expression factor 2)
- SERPINB6 (serpin family B member 6)
- CCDC3 (coiled-coil domain containing 3)
- SLC27A4 (solute carrier family 27 member 4)
- RAP1GAP2 (RAP1 GTPase activating protein 2)
- VPS13D (vacuolar protein sorting 13 homolog D)
- PLCL1 (phospholipase C like 1 (inactive))
- ADRA1D (adrenoceptor alpha 1D)
- CUTC (cutC copper transporter)
- TRIM21 (tripartite motif containing 21)
- SPSB4 (splA/ryanodine receptor domain and SOCS box containing 4)
- ATP6V1H (ATPase H+ transporting V1 subunit H)
- LDLRAD3 (low density lipoprotein receptor class A domain containing 3)
- IAH1 (isoamyl acetate hydrolyzing esterase 1 (putative))
- PRELID3A (PRELI domain containing 3A)
- PLXDC1 (plexin domain containing 1)
- PNMA3 (PNMA family member 3)
- ATP12A (ATPase H+/K+ transporting non-gastric alpha2 subunit)
- SELENON (selenoprotein N)
- HS3ST5 (heparan sulfate-glucosamine 3-sulfotransferase 5)
- TVP23A (trans-golgi network vesicle protein 23 homolog A)
- EXOC3 (exocyst complex component 3)
- CDC42 (cell division cycle 42)
- BSPRY (B-box and SPRY domain containing)
- IL17RB (interleukin 17 receptor B)
- CAMK4 (calcium/calmodulin dependent protein kinase IV)
